BRD-A24021119_NCGC00183696-01_A549_6.0_h_10.0_um
Homo sapiens, Harmonizome dataset LINCS L1000 CMAP Signatures of Differentially Expressed Genes for Small Molecules

Set type: small molecule perturbation
Association: gene-small molecule associations by differential expression of gene following small molecule perturbation
Measurement: gene expression by L1000 assay

Increased expression (113):
1060P11.3, ACAA2, ACKR3, ADD3, ADM, AK4, ALDOC, BBX, BHLHE40, BNIP3, BNIP3L, BTG1, CA9, CASP7, CCL20, CCNG1, CD69, CFDP1, CITED2, COXFA4L2, CTSZ, CXCL8, DDC, DDIT4, DNAJB2,
DUSP1, EFHD1, EGLN3, ENO1, ENO2, EPB41L3, ERO1A, FAM13A, FAM162A, FN1, GATA6, GBE1, GCH1, GGH, GLRX, GPI, GPX3, GRB10, GSTA1, GSTM3, HILPDA, HK2, IGFBP2, IGFBP3, IGFBP5,
IMPA2, INSIG2, JCHAIN, JUP, KDM3A, KRT23, KRT5, LOX, MLF1, MUC5B, MXI1, NARF, NDRG1, NEFL, NMRK1, NOL3, NPTX2, NRN1, OPN3, OPTN, P4HA1, P4HA2, PDGFA, PDK1, PFKFB3,
PFKP, PGK1, PGM1, PHYH, PLAGL1, PLOD2, PNMA2, PPFIA4, PTGS2, PXDN, RETREG1, RIOK3, RNMT, RRAGD, SDC2, SKAP2, SLC16A3, SLC2A1, SLC2A3, SLC6A8, SPAG4, SRC, STC1, STC2, TARBP1,
TFF3, TFPI, TLCD3A, TMEM45A, TMEM47, TNIP1, TRIM22, UCHL1, UGCG, VEGFA, VLDLR, YEATS2, YWHAE

Decreased expression (46):
- HIF1A (hypoxia inducible factor 1 subunit alpha)
- KRT7 (keratin 7)
- MET (MET proto-oncogene, receptor tyrosine kinase)
- ID2 (inhibitor of DNA binding 2)
- DBI (diazepam binding inhibitor, acyl-CoA binding protein)
- UBE2S (ubiquitin conjugating enzyme E2 S)
- KIF20A (kinesin family member 20A)
- CRABP2 (cellular retinoic acid binding protein 2)
- PLK1 (polo like kinase 1)
- CRYBG1 (crystallin beta-gamma domain containing 1)
- CYP1B1 (cytochrome P450 family 1 subfamily B member 1)
- MPPED2 (metallophosphoesterase domain containing 2)
- CD163 (CD163 molecule)
- TPD52L1 (TPD52 like 1)
- CDC25B (cell division cycle 25B)
- CCNF (cyclin F)
- IRS1 (insulin receptor substrate 1)
- RAB21 (RAB21, member RAS oncogene family)
- BASP1 (brain abundant membrane attached signal protein 1)
- SFRP4 (secreted frizzled related protein 4)
- ID1 (inhibitor of DNA binding 1)
- AURKA (aurora kinase A)
- DKK1 (dickkopf Wnt signaling pathway inhibitor 1)
- KIF14 (kinesin family member 14)
- PRC1 (protein regulator of cytokinesis 1)
- KCNMA1 (potassium calcium-activated channel subfamily M alpha 1)
- COL3A1 (collagen type III alpha 1 chain)
- TDO2 (tryptophan 2,3-dioxygenase)
- ISLR (immunoglobulin superfamily containing leucine rich repeat)
- PLEKHA5 (pleckstrin homology domain containing A5)
- CHI3L1 (chitinase 3 like 1)
- LARP4 (La ribonucleoprotein 4)
- HMGB3 (high mobility group box 3)
- UCP2 (uncoupling protein 2)
- RGS10 (regulator of G protein signaling 10)
- KIAA0485
- HOPX (HOP homeobox)
- ID3 (inhibitor of DNA binding 3)
- GRIA2 (glutamate ionotropic receptor AMPA type subunit 2)
- SYBU (syntabulin)
- PPBP (pro-platelet basic protein)
- UBE2C (ubiquitin conjugating enzyme E2 C)
- CD44 (CD44 molecule (IN blood group))
- NAV2 (neuron navigator 2)
- PDE4B (phosphodiesterase 4B)
- CXCL9 (C-X-C motif chemokine ligand 9)
